Gene set: BRD-U31801276_-666_HA1E_6.0_h_10.0_um
Species: Homo sapiens
Database: Harmonizome dataset LINCS L1000 CMAP Signatures of Differentially Expressed Genes for Small Molecules
Set type: small molecule perturbation
Association: gene-small molecule associations by differential expression of gene following small molecule perturbation
Measurement: gene expression by L1000 assay

Increased expression (68):
- 1060P11.3
- AARS1 (alanyl-tRNA synthetase 1)
- ACKR3 (atypical chemokine receptor 3)
- AKR1B10 (aldo-keto reductase family 1 member B10)
- ALDH2 (aldehyde dehydrogenase 2 family member)
- AREG (amphiregulin)
- ASNS (asparagine synthetase (glutamine-hydrolyzing))
- ATF3 (activating transcription factor 3)
- CCND2 (cyclin D2)
- CD24 (CD24 molecule)
- COXFA4L2 (cytochrome c oxidase hypoxia associated subunit FA4L2)
- CRABP2 (cellular retinoic acid binding protein 2)
- CRIM1 (cysteine rich transmembrane BMP regulator 1)
- CRISP3 (cysteine rich secretory protein 3)
- CTSZ (cathepsin Z)
- DCUN1D4 (defective in cullin neddylation 1 domain containing 4)
- DDIT4 (DNA damage inducible transcript 4)
- DEPTOR (DEP domain containing MTOR interacting protein)
- FST (follistatin)
- GAGE3
- GAS6 (growth arrest specific 6)
- GUSBP11 (GUSB pseudogene 11)
- H2AC6 (H2A clustered histone 6)
- HERPUD1 (homocysteine inducible ER protein with ubiquitin like domain 1)
- HLA-DQA1 (major histocompatibility complex, class II, DQ alpha 1)
- HMGCS1 (3-hydroxy-3-methylglutaryl-CoA synthase 1)
- HMOX1 (heme oxygenase 1)
- IGHD (immunoglobulin heavy constant delta)
- IGHM (immunoglobulin heavy constant mu)
- IGKC (immunoglobulin kappa constant)
- IGKV1-5 (immunoglobulin kappa variable 1-5)
- IGKV4-1 (immunoglobulin kappa variable 4-1)
- IGL (immunoglobulin lambda locus)
- IGLJ3 (immunoglobulin lambda joining 3)
- IGLV2-23 (immunoglobulin lambda variable 2-23)
- INSIG1 (insulin induced gene 1)
- ITM2A (integral membrane protein 2A)
- KLF4 (KLF transcription factor 4)
- KLF6 (KLF transcription factor 6)
- KRT4 (keratin 4)
- LDLR (low density lipoprotein receptor)
- MAPKAPK5 (MAPK activated protein kinase 5)
- MGLL (monoglyceride lipase)
- MTHFD2 (methylenetetrahydrofolate dehydrogenase (NADP+ dependent) 2, methenyltetrahydrofolate cyclohydrolase)
- NPR3 (natriuretic peptide receptor 3)
- PCK2 (phosphoenolpyruvate carboxykinase 2, mitochondrial)
- PENK (proenkephalin)
- PHGDH (phosphoglycerate dehydrogenase)
- POU2AF1 (POU class 2 homeobox associating factor 1)
- PSAT1 (phosphoserine aminotransferase 1)
- RALGDS (ral guanine nucleotide dissociation stimulator)
- RANBP9 (RAN binding protein 9)
- RBPMS (RNA binding protein, mRNA processing factor)
- RGCC (regulator of cell cycle)
- S100A9 (S100 calcium binding protein A9)
- SCD (stearoyl-CoA desaturase)
- SCGB2A2 (secretoglobin family 2A member 2)
- SELENBP1 (selenium binding protein 1)
- SERPINB1 (serpin family B member 1)
- SERPING1 (serpin family G member 1)
- SIK1 (salt inducible kinase 1)
- SLC7A11 (solute carrier family 7 member 11)
- TFPI (tissue factor pathway inhibitor)
- TOX (thymocyte selection associated high mobility group box)
- TSC22D3 (TSC22 domain family member 3)
- VCAM1 (vascular cell adhesion molecule 1)
- WARS1 (tryptophanyl-tRNA synthetase 1)
- ZSCAN18 (zinc finger and SCAN domain containing 18)

Decreased expression (41):
CXCL1, LEF1, TPSAB1, GABRP, PIK3R1, IER2, BCL2A1, BCL6, MYBL1, SOX9, TBX3, NCAM1, IL13RA2, TMEM158, NPY1R, SAMD4A, CMTM6, PMP22, ARG1, SLC26A2, NRN1, CD44, AZGP1, G3BP1, GLRX,
TCN1, SORD, IRS2, PRR7, IL17RB, MSMB, CCDC86, MMP7, PPIC, MAGED1, CCL19, SNX10, CTSH, LPXN, GEM, MME
